Gene set: TRPM7
Species: Homo sapiens
Database: Harmonizome dataset LINCS L1000 CMAP CRISPR Knockout Consensus Signatures
Description: transient receptor potential cation channel, subfamily M, member 7. The protein encoded by this gene is both an ion channel and a serine/threonine protein kinase. The kinase activity is essential for the ion channel function, which serves to increase intracellular calcium levels and to help regulate magnesium ion homeostasis. Defects in this gene are a cause of amyotrophic lateral sclerosis-parkinsonism/dementia complex of Guam. Alternative splicing of this gene results in multiple transcript variants. [provided by RefSeq, Jul 2014] (NCBI Entrez Gene Database, 54822)
Link: https://ncbi.nlm.nih.gov/gene/54822
Set type: gene perturbation
Association: gene-gene associations by differential expression of gene A following perturbation of gene B
Measurement: gene expression by L1000 assay

Increased expression (250):
RPS4Y1 TCN1 FGFR3 VDAC1 SUB1 SLC6A8 TMT1A ADD3 TBC1D31 C2CD5 BGN FASN RARRES1 GRAMD1C S100A7 TAPBP WASHC4 CLEC11A RNH1 HNRNPL HOXC6 DLK1 CADPS2 CXCL12 DGKZ
GATM CDCA4 HEATR1 NDRG2 PWP1 IDH2 LTF KRT14 ABHD10 MYBL1 TFF1 KIF20A SERPINE2 LY6E JCHAIN SDC1 LMNB2 NRN1 OXA1L MTA1 ICMT CLDN10 KHK MGP AKR7A3
LIG1 PBX1 FOXM1 APOD CDC7 OCRL SORL1 TDP1 IFITM1 SPINT2 DLGAP5 MPHOSPH9 NR2F2 CDC42EP4 HELLS LZTFL1 SERPINB9 GALNT6 FCGRT BUB3 PTP4A2 ATP5MC2 TPM2 NR2F1 TMBIM6
GABRP AP3S1 SPCS3 NUSAP1 SRPX METRN LY75 COXFA4L2 CRYBG1 MDFIC EIF4B HNRNPA3 KLK6 DCXR TLCD3A PI3 CCNF ELN ANP32E IGFBP4 ALDH2 NEK2 KRT5 GRB7 COPS7A
BIRC5 ISYNA1 PRKDC PEBP1 LY6D TACSTD2 IMPDH2 PLK1 RAD51AP1 SERPINB3 IGLL1 MEF2C MIA SFRP1 EEF1D IFITM2 FBLN5 TFF3 SLC22A4 GOLGA8H LIMA1 MARCKSL1 GRB14 TAGLN MGLL
HLA-DQA1 MED22 MICU2 RAB40B ACTA2 SLC17A9 UNG EPHB4 KIF15 ASF1B DHFR IMPA2 HLA-DOB FXYD1 PSIP1 NUTF2 OLFM4 SORBS3 ANO1 CD79A BBOX1 RHCG COL6A2 LYPD3 MDK
SIRT3 LSR IL2RG NKG7 OLFM1 H2AZ2 ENG NUCB1 ANXA6 PITX3 MZB1 STX2 MAZ MXD3 TEAD4 NDC80 KRT6B ISLR LGALS1 LAMP5 CBX7 TSPO NTRK2 KIF11 DPEP1
TROAP EIF1AY ZNF185 CALML3 GUSB PLTP SLC25A11 EIF4E CD81 PLCG2 SAXO6 TMPO CETN2 OGDHL SLC2A4RG MUC5AC RUVBL1 DSCC1 NBEAL2 MYBL2 YKT6 EPHB3 PUF60 ADCY3 SLC25A1
PAFAH1B3 LBR KRT23 CCP110 SPARC ACADM HIP1R CHPT1 NUCKS1 CCDC91 RAB21 PLEKHA5 CPOX CTDSPL SMTN PBLD MS4A1 TSPAN5 TRIM28 CA9 SLC3A1 KIF20B ATP5F1D RNASEH2A SDHA
RLIG1 MCM4 UAP1 TNK2 CAMP DGLUCY CREB3L1 FBXO2 ZMYM3 TPPP3 PPDPF SNCAIP FAM3C DDX11 ASMTL CDKN2C BHLHE41 TBCD NETO2 AAAS TMEM109 SACS FTO SRGN POLE2

Decreased expression (250):
HSPA1A, AKR1C2, AKR1C1, AKR1C3, CADM1, ATF3, SCARB2, MYO1B, TFPI2, ASS1, CD55, BIK, PIEZO2, NOTCH2NLA, AKR1B10, MIR22HG, XIC, GNG11, ALDH3A2, PHACTR2, EXT1, KRT18, DSP, CKS2, MCL1,
CHAC1, DYNLL1, CNIH4, BAG2, TM4SF1, SIK1, NR4A2, CLEC2B, EGR1, CPD, CITED2, MAP4K4, PPP2CB, KMT5B, GBP2, CPE, SNAI2, NEU1, ODC1, CXCL10, ASNS, CXADR, KLF9, LY96, JUNB,
NDFIP1, IFI27, DNAJC12, RIN2, FRS2, COL11A1, DNAJB1, RPS6KA3, ADAM10, IL6, CEACAM6, EGR3, ELL2, BEX3, GADD45A, MMD, SLC7A11, GOLT1B, UBE2E1, IER5, ASXL2, GPX3, REEP5, SGCB, PTS,
HMGCS1, IRS2, RIT1, SAMSN1, HSPA6, MOB4, VSIG4, FLRT3, ARHGEF3, HACD3, HSPB1, MS4A4A, SORT1, TOX3, GLRX, IFRD1, HSPE1, MAP3K2, PMAIP1, SST, CCDC86, GUSBP3, MRPS30, GAB2, ISG15,
TXNDC9, C3, AIM2, C21orf91, ZBTB10, C1QA, SSX1, TRIB3, NPY, CXCL13, HMOX1, LSM5, PFDN4, HDGFL3, BTG2, LAPTM4B, KPNA4, P4HA2, MAFB, IL6ST, GNAS, FUCA1, EVI2A, DDIT3, TMEM185B,
YAP1, YRDC, YME1L1, KYNU, NRCAM, MAP1LC3B, RC3H2, POLR2D, PTP4A1, GSR, ANKRD10, CD69, PPP1R15A, RAB5IF, CXCL11, AKR1B1, NR3C1, ANXA3, APBB2, TIMP2, ATP6V1C1, RNFT1, DUSP1, VGLL4, NPC1,
FOSL2, CEBPG, ABHD4, PTTG1IP, CFB, ZEB2, DPP3, BTG3, NOTCH2, PANX1, CXCL8, FHL1, AP1S2, TNS3, DNAJA1, GLA, FZD3, SLC2A6, MITF, MARCHF6, ZKSCAN1, IL1B, MTX2, CSNK1A1, GGCX,
EGR2, CCL14, MFAP5, CHIC2, DNAJC3, RDX, OSER1, ZNF394, GPRC5A, ACSL1, WSB1, SERPINB8, DCBLD2, PREPL, SERINC1, CD14, SATB2, FOSB, SCEL, AGAP1, ZNF117, GASK1B, TRIP12, MYC, STAM,
PIGP, CCDC6, PLA2G2A, GDE1, GULP1, NFKBIA, RGS16, GNA13, WASL, KDM6A, MDM2, AFF4, HTR2B, TSC22D1, SPTAN1, RHOBTB3, RAB3GAP2, MXRA5, SLC1A3, ROBO1, DUSP10, NELL1, PEG10, TENT5A, MARCHF1,
ADNP, WDR26, EDEM3, TIPARP, TIMM8B, MVP, ACLY, SC5D, ALOX5AP, ARL4A, PSMA6, MOCOS, SMPDL3A, FYB1, AGR2, ITCH, CDKN1A, IL1R1, OSBPL9, CCL20, MGAT4A, MRPL18, EDIL3, DUSP5, GSK3B
